Myci361 Regulates Myc Target GSE135876 1
Homo sapiens, Enrichr library RNAseq Automatic GEO Signatures Human

Study: GSE135876
Set type: genes differentially expressed between conditions of a GEO RNA-seq study

Up-regulated or higher (250):
AARS1, ABI3BP, ABLIM3, ADAM17, AKNA, ALAS1, AMIGO2, AP000769.1, APBB2, AREG, ARF4, ARHGEF2, ASNS, ASPH, ATF3, ATF4, ATF6, ATP2B1, ATP8B2, ATXN1, BTG1, CALU, CARS1, CBLB, CCDC85B,
CCDC9, CCPG1, CD55, CD68, CDC42EP3, CDCP1, CDKN1A, CDKN2B, CEBPB, CEBPG, CELSR1, CHAC1, CHD2, CLGN, CLIP1, CLIP2, COPA, COPG1, CSTB, CTNS, CTSD, CXCL8, DDIT3, DDIT4, DNAJB9,
DNAJC10, DSEL, DUSP5, DYRK3, DYSF, E2F7, EEF1A1, EEF2, EEIG1, EGFR, EIF1, EIF4EBP1, EPRS1, ERN1, ERRFI1, ETV5, FERMT2, FGF2, FLNB, FLOT1, FLYWCH1, FRMD6, FTH1, FTL, GADD45A,
GARS1, GCLC, GDF15, GFPT1, GK, GOLGA2, GOLGA3, GPCPD1, GRB10, GRN, GTPBP2, HDLBP, HERPUD1, HEY1, HM13, HMOX1, HSPA13, HSPA5, HYOU1, IER3, IFI16, IGF2R, IGFBP3, IL33R, IQGAP1,
ITGA3, ITGB4, JMJD1C, JMY, JUND, KLF13, KLF5, KLF6, KLHL24, KRT7, KRT81, LAMB2, LAMB3, LAMC2, LAMP3, LARP6, LGALS3, LONP1, LRP1, MAFG, MAGED2, MAP1LC3B, MAP4K4, MARS1, MIA2,
MIA3, MICAL2, MICALL1, MKNK2, MMP14, MOCOS, MTHFD2, NAMPT, NBAS, NCOA3, NDRG1, NEBL, NFE2L1, NIBAN1, NPC1, NR1D2, NRBF2, NRP1, NTN4, NUCB2, NUPR1, OPTN, P4HB, PAWR, PCK2,
PCSK5, PDP1, PFDN2, PHGDH, PHLDA1, PJA2, PKN1, PLCG2, PLEKHM1, PLXNA2, PODXL, POR, PPFIBP1, PPIB, PPP1R15A, PPP1R18, PTX3, PYCR1, QSOX1, RAB3IL1, RACK1, RAP2B, RAPH1, RBCK1, RCN1,
RDH10, RGS4, RND3, RNF187, RNF19B, RPL13A, SARS1, SAT1, SEC24D, SEC31A, SEC61A1, SEC63, SEL1L, SEL1L3, SEPHS2, SERP1, SESN2, SH3KBP1, SHISA3, SHMT2, SLC1A4, SLC1A5, SLC20A1, SLC38A1, SLC38A2,
SLC39A14, SLC3A2, SLC4A7, SLC7A1, SLC7A11, SLC7A5, SLFN5, SOWAHC, SPINT2, SPIRE1, SQSTM1, STC2, SYT1, SYT7, SYVN1, TCEA1, TCP11L2, TGIF1, THSD4, TIMP1, TJP1, TM4SF19, TNXB, TPBG, TRIB3,
TRIM16L, TRIM39, TSPYL2, UBC, UBXN1, UGDH, ULK1, UPP1, USP25, VEGFA, VEPH1, VIM, WARS1, WIPI1, XBP1, XPOT, YARS1, YIF1A, YIPF2, ZFAND3, ZFP36L1, ZNF598, ZNF703, ZNF827, ZSWIM8

Down-regulated or lower (250):
SRSF1, MSMP, PHACTR3, BUB1, KIF18B, MGAT5, FAM43A, H2AC7, BUB1B, JCAD, MCM3, SKP2, TMPO, G3BP1, EWSR1, IRS1, HNRNPM, PTMA, PEG10, H2BC21, EPB41L2, SMC1A, H2AC11, ARHGAP11A, CSE1L,
SFPQ, PAICS, TPI1, TSPAN15, DHX15, PCNA, PPIF, CORO1C, H4C14, LDHA, RRM1, TPX2, RASL11A, SMAD6, ASPM, CDCA2, RIN2, POLD1, MCM2, H3C1, ECT2, B3GALNT1, H2AX, PLK1, H2BC5,
DHX9, H2BC7, H3C14, MPRIP, TOP2A, GINS1, CHST2, H2AC17, TUBB4B, KIF4A, MT-ATP8, KIF2C, H2AC21, SMARCA4, BIRC5, SACK1D, MT-ND2, H4C5, HNRNPA3, MT-ND5, H2BC11, NUSAP1, BAG3, SLC5A3, MT-CO3,
SRSF2, LMNB2, WDHD1, VCL, ANPEP, HSPA8, IGFBP5, TONSL, WDR76, UBE2S, KIFC1, LRP5, TUBB3, MSH6, HNRNPA2B1, CLSPN, NASP, MCM4, GALNT2, ERCC6L, MAT2A, TUBB, RRM2, H2BC17, SLC12A2,
WWTR1, FEN1, HMGB1, HSPA1A, F2R, HMGB2, CEP55, H2BC12L, MT-ND6, SYT16, LTBP1, ETNK1, KIF15, MCM5, RP1-34B20.21, CABLES1, SMAD3, UHRF1, FOXA2, H1-4, NCAPD3, BRI3BP, KIF20A, CILK1, TAGLN2,
KIF11, H1-2, NCAPD2, TUBA1C, PARP1, LRATD1, MALL, HAS3, ZWINT, H1-3, MT-CO1, CDKN3, H4C11, H2BC18, MT-CO2, CCT5, H2AC19, CDCA8, H2AC8, PRC1, NUCLEOLIN, H4C3, CENPF, H2BC14, SRRT,
HOXB13, FAT1, KPNA2, PGK1, H2BC8, SGO2, UTP20, SMC4, UNG, SDHA, HELLS, H3C15, FANCI, H2AC4, DTL, RBM25, H2AC12, EIF4G2, CCND1, MCM6, NUP188, H3C10, ANLN, RANBP1, STIP1,
H2AC13, NEFL, H2BC12, LMO7, CDK1, CDCA5, H2AC14, DLGAP5, RBM12, TYMS, PKM, SOX9, KDR, MCM7, H3C13, SNTB2, G0S2, HSP90AA1, INCENP, H2AC20, C2CD2, TACC1, CIT, TACC3, H2BC4,
SMTN, SAPCD2, GRPR, CHD4, MYH9, ATAD2, DPP4, PDLIM1, TUBA1B, DNMT1, PGAM1, MYBL2, H2AZ1, NES, MT-ND3, TCERG1, CCNA2, TFDP1, LMNB1, COL1A1, TK1, ITGA1, EMP1, CCNB1, SPRY4,
HJURP, H3C3, NF2, TM4SF1, CENPE, SPAG5, KIF14, KNL1, HNRNPH1, INHBB, HSP90AB1, MT-ATP6, UBR7, MKI67, HMGN2, NET1, MTCL1, H3C2, ENO1, MTARC1, MTHFD1, SKA2, F2RL1, HNRNPA1, EFHD2
